FZD4 knockdown 96h HA1E
Homo sapiens, Enrichr library L1000 Kinase and GPCR Perturbations

Set type: genes differentially expressed after knockdown, knockout, mutation or overexpression of the named gene
Resource: https://clue.io/

Up-regulated or higher (300):
HAUS6, ELL, GRIP1, CD2BP2, NR5A1, GCG, SAP30L, LRRC3, P4HB, PRO2964, STX6, TIGD6, PPIAL4A, PCIF1, CRACDL, DNPH1, ZNF355P, RPL7, ELOVL5, KRTAP4-7, GLA, AVPR1A, OTUD7B, CYP2R1, ZNF79,
SLC2A2, LOC284244, WWOX, FBXO22, GLP2R, HTR7P1, LOC100130354, KCNH6, DBF4B, PRKN, KCNG1, GK, SCRT1, TRPM6, ZSCAN9, SMG7-AS1, AP4E1, SPAG1, ASB1, GHSR, FOXD3, THAP9, MBP, PRR14, PRKACG,
TOR1B, TRAIP, PRPS1L1, KCNJ3, DAO, PIP5K1A, JAK3, ZPBP, STAG2, CRYBA1, DDR1-DT, ELP6, ZNF84, MTMR10, KCNC4, ENTPD5, NOP14, ADRA2C, ZNF225, CCL27, RARS2, WAC, FAAP24, SPR, RASL10A,
TEP1, PDCD6, TLX3, RPS6KB1, EFNA2, NRIP2, DNAJC28, ABRAXAS2, TRMT2A, WDR25, COL4A6, INSM1, PIK3CG, YEATS4, NEU2, LY6G5C, RS1, GPR107, CDH6, TNFRSF10D, TRMT44, RAD51B, LPAR4, DLGAP1, CBFA2T2,
CR1, GRIK5, MC2R, TPRA1, INSL5, KNL1, GJB1, MED14, PLEKHH3, NFATC2IP, CLDN11, LCN1, ABHD10, AGAP2, MTNAP1, MSI1, MROH9, RBMXL2, WDR46, KRT37, LOC441204, NFKB2, AGBL3, ZNF234, MAPK11,
FLJ13224, B9D1, HGC6.3, POLR1F, DOC2B, INSL6, ACTR3, LUZP2, SLC35F5, GPR135, GRIN1, GLE1, ATP5F1B, FABP2, HOXB3, SLC35E1, SCN2B, PDIA2, NDUFB6, GBX2, TACR1, FAM76A, NEUROG2, ORAI2, ETAA1,
ERG, KLRA1P, TBX1, EDRF1, TMEM231, KCNJ4, NPC1, PIN1P1, ECT2, USP27X, KPLCE, DNASE2, MTSS2, USP7, CDK20, UBQLN4, UBQLN3, NSMCE4A, TRPM8, RPL23AP7, SHANK1, BMP3, NHLH2, KDM3A, GNAT1,
TUBGCP2, MTX2, NDUFAF7, INCENP, SLC24A2, RTEL1, HS6ST1, MLLT1, LRRC1, BCL2L11, SLC28A2, HCG9, ARPIN, CALY, TAAR2, PRR34, CCIN, CSTF2, MAPK4, FUT5, AZGP1P1, CACNA1E, PCDHA9, ERH, CDH20,
ANKS1B, HYDIN, MAP2K7, PKD2L2, SLC25A42, PDE6A, TMPRSS11D, NEUROG3, PRO2012, ADM2, CLEC16A, RIPPLY3, GRIK4, CACNA2D1, PRDM11, PDAP1, VPS53, KIAA1661, ZMYND10, DOCK5, DYRK1A, NCOA3, TRMT61A, ESR1, LILRA1,
ARMC9, CHRNA6, DGKE, CDADC1, DIAPH3, CMKLR2, CCT4, SERPINB4, GOLGA5, GOLGA8G, SERPINB3, TIMM10B, KIAA0087, RNF32, LGI1, CHRNA2, TTLL5, CTNNA2, PDZD2, HOXB8, MCF2L2, ZNF780B, ADRA1B, EPO, INSRR,
OSGIN2, TEF, PGS1, GK2, GK3, SCRN3, GLP1R, LDHAL6B, PPP2R2D, OR1F2P, EXD3, AKT2, UGT2A3, HEXA-AS1, BTG4, TUBAL3, FGF22, MED20, HTR7, TBL3, THNSL1, OMP, THAP3, CALCR, TSGA10,
OR7E19P, NPEPL1, SEC14L3, MPZL2, KRT35, KLHL11, EPM2A, DTNA, PRPSAP1, ATP2B3, CLN8, RAB35, SOX2, CCNK, HMGN5, CHRNA1, ADAM18, ZBED8, BCO1, ZXDB, MORN1, MCF2, SSTR1, RNF17, TMEM254

Down-regulated or lower (300):
FSTL1 SIRAL2 ZXDC TTC21B RPSA NSD1 ARHGEF10L HMGB1 HRH1 TINF2 CELF2 ZNRD2 KIAA0485 WWP2 RPL41 EI24 POLR3K HSD17B3 RRAGB CD80 BMS1 BANP PLEKHA2 MTPAP TIMM17A
FAN1 SMO TASOR MECR HNRNPA1 CLASP1 LILRA6 PRSS22 OLFML3 IFNA6 ZNF277 ETV6 ZGPAT RAB7A TPM1 HS3ST3B1 GSTT4 ADAM8 CYP4A22 NACA TBC1D1 TIMM9 IER3 KCNS3 GLG1
GJB3 THTPA SAP30L-AS1 SYT12 KAT6A TADA3 ARID3B AMT SSR3 RBMS2 ZNF778 HIVEP3 ASIC2 ASIC1 SRRM1 SNX19 CCNF GPATCH3 CDKN2A TAFAZZIN GJA1 CEP72 OPLAH KCNQ3 ERBB2
CSNK2B SMARCD1 CENPO S100PBP RPS3A ZNF143 B4GALT6 RARA BRMS1 USH1C OTUD3 KIN CCNP ZNF609 DDX6 CCDC92 FAM66D RPL22 GLI1 MED15 VDR TECPR2 GIGYF2 NPPB CEP41
MYBBP1A NDUFAF4 COX10 GCGR FKBP6 CLCN4 RPS27 CFAP69 BID OGFOD1 PIMREG SHBG DENND5B EP300 RPL32 ABCA11P LGR5 TTPA ALG8 TMCO6 NHLH1 MAN2B2 ARMH3 RENBP OR7E24
ANXA2P3 YIPF4 FSCN3 POLG RPL21 ENOPH1 MYO7A DELE1 DLGAP4 VDAC2 PPP1R17 ANGPT4 TMEM39A DCP1A MTHFSD RPS15A CNP CTF1 FRMD4A NCOR1 ZFP30 STAT6 DMD LRP5L STAU1
CRH CCND1 RECK PHLDB1 GMEB1 RPL19 KHSRP AQP6 ZNF813 GLB1 LOC100507284 CYP20A1 AAK1 KAT5 PGAP3 HOXA10 TRAPPC3 DEFA6 DNAJC9 CCNB1IP1 PIK3R5 OS9 TBL1Y UXT APOL2
SMUG1 PHLDA2 RNASEH2B RPL13A RPL9 ODAD2 WFS1 MLXIPL SETD2 IL21 RARRES1 DDAH1 TGOLN2 TRAK2 CD4 LMBR1L EXOG PSTPIP1 BTN2A3P IDH2 CABP5 CDK5R1 MAP3K20 HTR3A DDRGK1
CNGB3 RPLP1 CDC20 RBM10 ITPKC EEF1AKMT3 NUP54 MKRN1 TEAD1 DNAJB12 RPL23A SLFN12 CHAD ELAC2 KCNN1 TRMT5 SFSWAP ATP9B MPHOSPH9 CDC25A TOP3A RHO SNUPN FZD2 SCIN
C6orf47 SCN10A TROAP FGF6 TMED7 TRIM38 PRKG2 EFS INTS14 NLGN4Y NETO2 GCHFR CCDC85B AKAP5 PCDH1 SART1 LMF1 MEGF6 LOXL2 RPS18 EDEM1 SLC5A5 RAD54L2 EHD1 CAND1
PPP2CA ESD EMC3 OR7A17 LPA RPS4X BMPR2 WNT5A RPL30 FKBP15 KCNIP1 PKNOX2 MED31 TCF25 SLC35C1 AGFG1 CCL16 STXBP6 CBY1 WWC2 ZNF443 MTF1 ATG16L1 EMID1 NPAT
SLC44A1 HAUS5 KIFC3 LRRC37BP1 FRMD8 TLR5 HOXC5 KRT85 CACNA1F NDUFA9 PTPN9 OCA2 RGS6 OR7A5 RNASEL SCMH1 CASK INTS5 ZSCAN5A YBX3 PRPF18 BARX2 CBX5 CBL EDAR
